Erdafitinib _NCI-H2030
Homo sapiens, Harmonizome dataset Tahoe Therapeutics Tahoe 100M Perturbation Atlas

Erdafitinib perturbation in NCI-H2030 cell line (Tahoe Therapeutics)

Set type: drug perturbation
Association: gene-drug perturbation associations by differential expression of gene following drug perturbation
Measurement: gene expression by RNA-seq

Increased expression (100):
MT2A GRAMD1B PM20D1 HSP90AB1 HSP90B1 HSPA5 PDIA6 HNRNPA2B1 TPM3 MYH9 HNRNPA1 HSP90AA1 CALR FAM107B BASP1 TXNRD1 FGB ITGB1 TMSB10 YWHAZ RPL23 RPS19 CYP24A1 TFPI2 SFTPA2
PDE4D EEF2 MCL1 NPM1 APP FGG PDE10A SPTBN1 WWOX LDHA EEF1A1 RPLP1 ENO1 COXFA4L3 SVIL CANX FGA HSPA8 IGF2 RPL7 EIF1 CTNNB1 YWHAE HSPD1 FTH1
HDAC9 MORF4L2 HNRNPU TRA2A PSMD11 VIM ATP5F1E TPI1 LGALS1 SOX4 RPL32 OSMR RPL36 ITGA2 HIF1A PSMA7 ANXA1 YBX1 YBX3 SYNCRIP NCOA7 CFLAR APLP2 HNRNPH1 PFDN2
LOC102724023 KIF5B RPS21 ASPH RBM39 ERRFI1 TMSB4X CALM2 PSMD14 SSB PPP1R15A SERF2 MT1X RPS4X B2M SIK3 PTMA DNAJC5 DDX5 RPS7 HNRNPM PDIA4 MACF1 MAP1B MARCHF6

Decreased expression (100):
- GAPDH (glyceraldehyde-3-phosphate dehydrogenase)
- ERO1A (endoplasmic reticulum oxidoreductase 1 alpha)
- POTEF (POTE ankyrin domain family member F)
- CMIP (c-Maf inducing protein)
- ROBO2 (roundabout guidance receptor 2)
- DOCK4 (dedicator of cytokinesis 4)
- FTL (ferritin light chain)
- IGFBP3 (insulin like growth factor binding protein 3)
- GBE1 (1,4-alpha-glucan branching enzyme 1)
- ACTG1 (actin gamma 1)
- AKAP12 (A-kinase anchoring protein 12)
- SAMD4A (sterile alpha motif domain containing 4A)
- ERBIN (erbb2 interacting protein)
- EGFR (epidermal growth factor receptor)
- TRIO (trio Rho guanine nucleotide exchange factor)
- FMNL2 (formin like 2)
- USP34 (ubiquitin specific peptidase 34)
- PABPC1 (poly(A) binding protein cytoplasmic 1)
- CRIM1 (cysteine rich transmembrane BMP regulator 1)
- SRGAP1 (SLIT-ROBO Rho GTPase activating protein 1)
- VPS13B (vacuolar protein sorting 13 homolog B)
- SNX14 (sorting nexin 14)
- TM4SF1 (transmembrane 4 L six family member 1)
- ASH1L (ASH1 like histone lysine methyltransferase)
- RASAL2 (RAS protein activator like 2)
- P4HB (prolyl 4-hydroxylase subunit beta)
- ASAP2 (ArfGAP with SH3 domain, ankyrin repeat and PH domain 2)
- PTPRM (protein tyrosine phosphatase receptor type M)
- SIPA1L1 (signal induced proliferation associated 1 like 1)
- BIRC6 (baculoviral IAP repeat containing 6)
- NRG1 (neuregulin 1)
- ASAP1 (ArfGAP with SH3 domain, ankyrin repeat and PH domain 1)
- PKM (pyruvate kinase M1/2)
- NF1 (neurofibromin 1)
- FLNB (filamin B)
- BABAM2 (BRISC and BRCA1 A complex member 2)
- NEDD4 (NEDD4 E3 ubiquitin protein ligase)
- PTK2 (protein tyrosine kinase 2)
- HERC4 (HECT and RLD domain containing E3 ubiquitin protein ligase 4)
- SBF2 (SET binding factor 2)
- MAP1LC3B (microtubule associated protein 1 light chain 3 beta)
- KTN1 (kinectin 1)
- MTHFD1L (methylenetetrahydrofolate dehydrogenase (NADP+ dependent) 1 like)
- HMOX1 (heme oxygenase 1)
- MARK3 (microtubule affinity regulating kinase 3)
- PYGL (glycogen phosphorylase L)
- CFDP1 (chromatin remodeling protein CFDP1)
- EPG5 (ectopic P-granules 5 autophagy tethering factor)
- AGAP1 (ArfGAP with GTPase domain, ankyrin repeat and PH domain 1)
- SPDYA (speedy/RINGO cell cycle regulator family member A)
- MGAT5 (alpha-1,6-mannosylglycoprotein 6-beta-N-acetylglucosaminyltransferase)
- NIPBL (NIPBL cohesin loading factor)
- UAP1 (UDP-N-acetylglucosamine pyrophosphorylase 1)
- NLK (nemo like kinase)
- KCNMA1 (potassium calcium-activated channel subfamily M alpha 1)
- GPRC5A (G protein-coupled receptor class C group 5 member A)
- COG5 (component of oligomeric golgi complex 5)
- PTPN14 (protein tyrosine phosphatase non-receptor type 14)
- PHLDA1 (pleckstrin homology like domain family A member 1)
- MAP3K20 (mitogen-activated protein kinase kinase kinase 20)
- CITED2 (Cbp/p300 interacting transactivator with ED-rich tail 2)
- TANC2 (tetratricopeptide repeat, ankyrin repeat and coiled-coil containing 2)
- AK1 (adenylate kinase 1)
- ARHGAP29 (Rho GTPase activating protein 29)
- HLA-A (major histocompatibility complex, class I, A)
- DDAH1 (dimethylarginine dimethylaminohydrolase 1)
- ARID2 (AT-rich interaction domain 2)
- PITPNC1 (phosphatidylinositol transfer protein cytoplasmic 1)
- EHBP1 (EH domain binding protein 1)
- TRPM7 (transient receptor potential cation channel subfamily M member 7)
- NUMB (NUMB endocytic adaptor protein)
- FBXO11 (F-box protein 11)
- MBNL1 (muscleblind like splicing regulator 1)
- CTBP2 (C-terminal binding protein 2)
- PLOD2 (procollagen-lysine,2-oxoglutarate 5-dioxygenase 2)
- SPIDR (scaffold protein involved in DNA repair)
- BRWD1 (bromodomain and WD repeat domain containing 1)
- DYM (dymeclin)
- P4HA1 (prolyl 4-hydroxylase subunit alpha 1)
- MAP3K2 (mitogen-activated protein kinase kinase kinase 2)
- EXOC6B (exocyst complex component 6B)
- ATXN10 (ataxin 10)
- EYA2 (EYA transcriptional coactivator and phosphatase 2)
- GLIS3 (GLIS family zinc finger 3)
- SETD5 (SET domain containing 5)
- MAP7 (microtubule associated protein 7)
- CCDC91 (coiled-coil domain containing 91)
- NBEAL1 (neurobeachin like 1)
- LPP (LIM domain containing preferred translocation partner in lipoma)
- ARHGEF28 (Rho guanine nucleotide exchange factor 28)
- TNRC6B (trinucleotide repeat containing adaptor 6B)
- FAF1 (Fas associated factor 1)
- PICALM (phosphatidylinositol binding clathrin assembly protein)
- PACS1 (phosphofurin acidic cluster sorting protein 1)
- SCFD1 (sec1 family domain containing 1)
- DENND1A (DENN domain containing 1A)
- KCMF1 (potassium channel modulatory factor 1)
- MAP2K5 (mitogen-activated protein kinase kinase 5)
- TIMP1 (TIMP metallopeptidase inhibitor 1)
- RCC1 (regulator of chromosome condensation 1)
